# LJP007 HA1E 24H-cabozantinib-10

Organism: Homo sapiens
Source: Enrichr library LINCS L1000 Chem Pert
Set type: genes differentially expressed after treatment with a drug or compound
Resource: https://clue.io/

Up-regulated or higher (55):
- ACKR3 (atypical chemokine receptor 3)
- ARID5B (AT-rich interaction domain 5B)
- BAMBI (BMP and activin membrane bound inhibitor)
- BTG2 (BTG anti-proliferation factor 2)
- C14orf132 (chromosome 14 open reading frame 132)
- CDC42 (cell division cycle 42)
- CDKN1A (cyclin dependent kinase inhibitor 1A)
- CLCA4 (chloride channel accessory 4)
- DNM1 (dynamin 1)
- DPP4 (dipeptidyl peptidase 4)
- EFNA1 (ephrin A1)
- ETV1 (ETS variant transcription factor 1)
- FBLN1 (fibulin 1)
- FDFT1 (farnesyl-diphosphate farnesyltransferase 1)
- FOXO4 (forkhead box O4)
- GAS1 (growth arrest specific 1)
- GOLGA8A (golgin A8 family member A)
- GPNMB (glycoprotein nmb)
- GREM1 (gremlin 1, DAN family BMP antagonist)
- H1-2 (H1.2 linker histone, cluster member)
- HMGCS1 (3-hydroxy-3-methylglutaryl-CoA synthase 1)
- HOXA10 (homeobox A10)
- KCNS3 (potassium voltage-gated channel modifier subfamily S member 3)
- KRT19 (keratin 19)
- KRT8 (keratin 8)
- LITAF (lipopolysaccharide induced TNF factor)
- MSRA (methionine sulfoxide reductase A)
- MUC4 (mucin 4, cell surface associated)
- NUPR1 (nuclear protein 1, transcriptional regulator)
- OLFM1 (olfactomedin 1)
- OSR2 (odd-skipped related transciption factor 2)
- PAN2 (poly(A) specific ribonuclease subunit PAN2)
- PHGDH (phosphoglycerate dehydrogenase)
- PIP5K1B (phosphatidylinositol-4-phosphate 5-kinase type 1 beta)
- PLXNB2 (plexin B2)
- PTN (pleiotrophin)
- RTN2 (reticulon 2)
- SCD (stearoyl-CoA desaturase)
- SEMA5A (semaphorin 5A)
- SH3BP5 (SH3 domain binding protein 5)
- SHC1 (SHC adaptor protein 1)
- SLC25A1 (solute carrier family 25 member 1)
- SLC4A4 (solute carrier family 4 member 4)
- SPAG6 (sperm associated antigen 6)
- SPARCL1 (SPARC like 1)
- SPRED2 (sprouty related EVH1 domain containing 2)
- SQLE (squalene epoxidase)
- SYNE2 (spectrin repeat containing nuclear envelope protein 2)
- TCF7L2 (transcription factor 7 like 2)
- TLE5 (TLE family member 5, transcriptional modulator)
- TMSB15A (thymosin beta 15A)
- TMT1A (thiol methyltransferase 1A)
- TRIM2 (tripartite motif containing 2)
- UGP2 (UDP-glucose pyrophosphorylase 2)
- YME1L1 (YME1 like 1 ATPase)

Down-regulated or lower (56):
ABCE1 ACTN1 AREG ARHGDIB AZGP1 CCDC86 CD58 CDC27 CST6 CXCL8 DDX21 DSG1 EIF5 ENG ERG ESR1 F2RL1 FCER1A FOSL1 FPGS G0S2 GALNT10 GCLM GLIPR1 GOLM1
HBD HOPX ICAM2 IER3 IFI44 IGFBP4 IL6ST JMJD6 KCTD12 KRT1 LGALS3BP LORICRIN MEF2C MICAL2 MOK PNP POLR2L PPBP PTGS1 PTX3 QPCT SERPINA1 SIRT3 SLC16A3 SLC35F2
SPINK2 SRGN STC2 TGFBR2 TM4SF1 ZW10
